Screen: Tumor cell response to immune checkpoint blockade in LL/2 (LLC1), PD-1/CTLA-4 blockade
Species: Mus musculus
Database: BioGRID ORCS
Description: Authors triggered immune checkpoint blockade (ICB) by combination PD-1/CTLA-4 blockade and looked for genes whose KO sensitized (decreased proliferation) of tumor cells in response to ICB.
Cells: LL/2 (LLC1) (Lung Cancer Cell Line)
Setup: Implantation to Mouse Model, 15 Days, PD-1/CTLA-4 blockade
Phenotype: tumorigenicity
Library: CRISPRn Targeted Chromatin Regulator Library (Bernstein, 2021) (CRISPRn, knockout, Cas9)
Format: in vivo, negative selection
Genes scored: 1057
Analysis: STARS
Hit criterion: Score.2 (p-Value) < 0.05
Study: Griffin GK (2021), PMID 33953401

Hits (155):
- Ep300: STARS Score 10.8
- Setdb1: STARS Score 8.71
- Tasor: STARS Score 8.38
- Morc2a: STARS Score 7.95
- Keap1: STARS Score 7.84
- Uchl5: STARS Score 7.7
- Dr1: STARS Score 7.44
- H2-T23 (histocompatibility 2, T region locus 23): STARS Score 7.36
- Pbrm1: STARS Score 7.13
- Cul3: STARS Score 6.68
- Smarca4: STARS Score 6.36
- Smarcd1: STARS Score 6.33
- Cul5: STARS Score 6.2
- Paxip1: STARS Score 5.89
- Taf8: STARS Score 5.78
- Wdr82: STARS Score 5.22
- Brd1: STARS Score 5.13
- Cop1: STARS Score 4.96
- Jak2: STARS Score 4.82
- Taf7: STARS Score 4.78
- Taf2: STARS Score 4.58
- Mphosph8: STARS Score 4.55
- Trim33: STARS Score 4.47
- Kdm1a: STARS Score 4.35
- Yeats4: STARS Score 4.34
- Sgf29: STARS Score 4.18
- Ino80: STARS Score 4.08
- Senp1 (SUMO1/sentrin specific peptidase 1): STARS Score 4.06
- Kmt2a: STARS Score 4.06
- Pphln1: STARS Score 4.04
- Nsd2: STARS Score 4.02
- Sin3b: STARS Score 3.91
- Gm20716: STARS Score 3.91
- Adnp: STARS Score 3.91
- Phf12: STARS Score 3.89
- Atrx: STARS Score 3.87
- Ctcf: STARS Score 3.74
- Ss18l2 (SS18, nBAF chromatin remodeling complex subunit like 2): STARS Score 3.69
- H2ac12: STARS Score 3.69
- Kmt2d: STARS Score 3.62
- Vps72: STARS Score 3.54
- Atf7ip: STARS Score 3.51
- Smarcb1: STARS Score 3.5
- Nsd1: STARS Score 3.49
- H2ac15: STARS Score 3.45
- Hat1: STARS Score 3.45
- Bap1: STARS Score 3.43
- Smarce1: STARS Score 3.33
- H2ac8: STARS Score 3.26
- Gtf3c4: STARS Score 3.21
- H2az1 (H2A.Z variant histone 1): STARS Score 3.18
- Gatad2a: STARS Score 3.17
- Daxx: STARS Score 3.16
- Crebbp: STARS Score 3.14
- Tfpt: STARS Score 3.13
- Smc3 (structural maintenance of chromosomes 3): STARS Score 3.1
- H3c1 (H3 clustered histone 1): STARS Score 3.09
- Ogt: STARS Score 3.05
- H2ac7 (H2A clustered histone 7): STARS Score 3.03
- Zfp57: STARS Score 3.02
- Brd4: STARS Score 2.91
- Nfrkb: STARS Score 2.89
- Smarca5: STARS Score 2.86
- Rnf8: STARS Score 2.84
- Gm28043: STARS Score 2.84
- Rbx1: STARS Score 2.84
- Arrb1: STARS Score 2.83
- H2bc7: STARS Score 2.82
- Exosc2: STARS Score 2.82
- Pagr1a: STARS Score 2.8
- H2bc8: STARS Score 2.8
- Sap18b (Sin3A-associated polypeptide 18B): STARS Score 2.79
- Cdc73 (cell division cycle 73, Paf1/RNA polymerase II complex component): STARS Score 2.77
- Morf4l1: STARS Score 2.76
- Epc2: STARS Score 2.74
- Nipbl: STARS Score 2.74
- Ywhaz: STARS Score 2.73
- H2ac22: STARS Score 2.66
- H2ac6: STARS Score 2.66
- Prmt1: STARS Score 2.63
- Chd1: STARS Score 2.62
- Trim24 (tripartite motif-containing 24): STARS Score 2.59
- Tbl1xr1: STARS Score 2.55
- Arid4a: STARS Score 2.55
- Suds3: STARS Score 2.54
- H3c6: STARS Score 2.53
- Dot1l: STARS Score 2.53
- Sap18: STARS Score 2.52
- H2ac11: STARS Score 2.5
- Ubr2: STARS Score 2.49
- Ncoa2: STARS Score 2.47
- Hmgn3: STARS Score 2.46
- Gadd45a: STARS Score 2.44
- Nudt21: STARS Score 2.42
- Cdk1: STARS Score 2.4
- H2ac13: STARS Score 2.39
- Ube2h: STARS Score 2.39
- Actr5: STARS Score 2.38
- Npm1: STARS Score 2.36
- Hcfc2: STARS Score 2.36
- Kdm6a: STARS Score 2.35
- Dapk3 (death-associated protein kinase 3): STARS Score 2.35
- H2ac10: STARS Score 2.33
- Arid2: STARS Score 2.32
- Taf10: STARS Score 2.3
- Dido1: STARS Score 2.29
- H2bc15: STARS Score 2.27
- H2af-ps2: STARS Score 2.26
- Dhx36 (DEAH-box helicase 36): STARS Score 2.25
- Phf10: STARS Score 2.24
- Taf4: STARS Score 2.24
- Dnajc2: STARS Score 2.23
- Wac: STARS Score 2.22
- H2ac24: STARS Score 2.19
- H2ac23: STARS Score 2.19
- Actr8 (ARP8 actin-related protein 8): STARS Score 2.18
- Taf6l: STARS Score 2.17
- Ring1 (ring finger protein 1): STARS Score 2.17
- Tada3 (transcriptional adaptor 3): STARS Score 2.15
- Rbx1-ps: STARS Score 2.11
- Ncoa3: STARS Score 2.11
- Cit: STARS Score 2.11
- Uba2: STARS Score 2.09
- Adar: STARS Score 2.08
- Setd1a: STARS Score 2.07
- Supv3l1: STARS Score 2.06
- Prkab1: STARS Score 2.05
- Senp3: STARS Score 2.05
- Gatad1: STARS Score 2.05
- Prmt7 (protein arginine N-methyltransferase 7): STARS Score 2.05
- Srsf1: STARS Score 2.04
- Eya2: STARS Score 2.03
- Gm7488: STARS Score 2.02
- Ube2e1: STARS Score 2.01
- Taf5l: STARS Score 1.98
- LOC115488175: STARS Score 1.98
- H3c7: STARS Score 1.97
- Kdm2a: STARS Score 1.95
- Pelp1: STARS Score 1.95
- Smc1b: STARS Score 1.94
- H3c3: STARS Score 1.93
- Gm2059: STARS Score 1.92
- Nsd3: STARS Score 1.92
- Brd2: STARS Score 1.92
- Ss18l1: STARS Score 1.9
- Ino80b: STARS Score 1.9
- Tle2: STARS Score 1.9
- Prdm15: STARS Score 1.89
- Exosc8: STARS Score 1.89
- Paf1: STARS Score 1.88
- Uhrf1: STARS Score 1.85
- Gm2058: STARS Score 1.83
- Eif4a3: STARS Score 1.82
- Ddx54: STARS Score 1.81
- Gtf3c2: STARS Score 1.81
